# AC-50-TU13_0.1uM

Organism: Homo sapiens
Source: Harmonizome dataset NIBR DRUG-seq U2OS MoA Box Gene Expression Profiles
Set type: drug perturbation
Association: gene-drug perturbation associations by differential expression of gene following drug perturbation
Measurement: gene expression by RNA-seq

Dose=0.1uM, 1,4-Dihydroxy-2-naphthoic acid, Tau Aggregation Inhibitors targeting MAPT (Novartis, 671)

Increased expression (1):
- ERVW-1 (endogenous retrovirus group W member 1, envelope)

Link: https://pubchem.ncbi.nlm.nih.gov/compound/671
